Gene set: CRCGN015_MCF10A_48H:A06
Species: Homo sapiens
Database: Harmonizome dataset Carcinogenome Chemical Perturbation Carcinogenicity Signatures
Description: DMSO perturbation at 48 h in MCF10A (Carcinogenome)
Set type: small molecule perturbation
Association: gene-small molecule perturbation associations by differential expression of gene following small molecule perturbation
Measurement: gene expression by L1000 assay

Increased expression (3):
- DYRK3 (dual specificity tyrosine phosphorylation regulated kinase 3)
- ABHD4 (abhydrolase domain containing 4, N-acyl phospholipase B)
- GET1 (guided entry of tail-anchored proteins factor 1)

Decreased expression (2):
- MT2A (metallothionein 2A)
- TNFSF10 (TNF superfamily member 10)
